Gene set: SARS-CoV NSP16_Day4_None_GSE49263
Species: Homo sapiens
Database: Harmonizome dataset GEO Signatures of Differentially Expressed Genes for Viral Infections
Study: GSE49263
Link: http://www.ncbi.nlm.nih.gov/geo/query/acc.cgi?acc=GSE49263
Set type: virus perturbation
Association: gene-virus associations by differential expression of gene following viral infection
Measurement: gene expression by microarray

Increased expression (300):
CAST, APIP, MRPL42, MRAS, PRR15, FER, CAPN6, PTP4A2, SCARB2, COPS6, MAPK1IP1L, CHFR, UNC80, ZNHIT1, C1orf105, GTF2H2, CTDSP2, DIAPH3, USP15, HINT3, COPZ1, ORC1, LEPROTL1, HK1, DUSP19,
TMEM190, TECPR2, CDIN1, IFNGR2, TRIM14, STARD3, PRPF40A, RPS27L, NHLRC3, SKP2, MCPH1, COPB2, CWC25, PSMB1, TRAPPC10, IFNB1, ZNF496, FAM168A, POLR1C, SMC3, CNPY4, SECTM1, NDUFAB1, SERPINC1, MRTFB,
SFMBT1, MTPN, PCNA, HEATR5A, GINS2, ANKRD26, CMTM4, KDM2B, SYNGR4, ST7, HROB, SAE1, AGPS, MACROH2A1, CD14, SHKBP1, TKFC, TM4SF19, CXCL16, STON2, MAN2A2, PARVA, COL25A1, MRPL51, PYM1,
CACYBP, TFE3, MAN1C1, CNOT1, LRMDA, OR10G7, APOA2, VSIG1, ATP5F1C, TMEM242, POLQ, SNRPD2, ENSA, KCNJ16, E2F7, NECAB3, ISM1, CHORDC1, SHMT1, LARS1, DEUP1, ADAMTS9, DARS1, RAB8A, BOC,
PSME3IP1, VDAC1, PPIC, SLC36A4, TIMM8B, PLOD3, MRPL35, THRAP3, TMEM208, SPCS1, TCEAL9, AP2A2, UBE2V1, DPY19L3, CENPN, HMBS, PRUNE2, ASRGL1, KIAA0319L, GGH, SOAT2, TIMM22, ZRANB3, MRPS18A, LOC102288414,
SYNGR2, C15orf40, AKT2, CNTLN, FBXO39, GPR12, PSMB7, LYST, DYNC1H1, TPRKB, VANGL1, LRP1, HDLBP, CANX, PELP1, SZRD1, IRAK4, CLIC1, ATF6, DBX1, CSTA, MRPL46, FBXO43, NPEPPS, AFF3,
ERAS, FAM3B, SLITRK1, PNP, TRAPPC1, PKD1L2, PLA2G4A, NCLN, CHAF1B, PCNX2, ZIC3, ALDH7A1, OTX2, PIGN, TRIM6, EIF3C, VPS35L, MRRF, MSX2, CPNE1, DLX3, LYPD8, PSMA2, YIF1A, CAPNS1,
GTPBP8, SEPTIN2, GTF2E2, NLRP12, NDUFA11, BLOC1S4, CRCP, CCHCR1, ODR4, ATP6V1A, CCDC82, SYT2, SLC39A1, TMEM11, TTLL12, CCDC93, APH1A, MRPL28, NDUFS8, RPLP0, ALDH5A1, BICC1, MRPL2, SYCE2, CTTNBP2NL,
EPHA3, PITPNM2, ANKRD27, ITGA7, NPAS3, TXLNA, DPAGT1, HNRNPU, CNNM4, ARMH3, PTPN9, JMJD7, FGF21, COCH, GLOD4, IGFBP5, LPCAT3, ATP5MK, FCF1, GPNMB, SDHD, UBE2M, KPNA3, CLASP1, STX6,
FKBP2, ZNF473, PARP3, INTS12, MRPL55, TNFRSF11A, MRPL40, GRID2, GEN1, RANGAP1, CFAP36, FANCI, NDUFS6, MRPL9, MRPL48, XRN2, CHAF1A, NQO2, SPATA4, TSTD2, TGIF1, NECTIN2, CS, RECQL4, EIF2D,
YWHAB, PLB1, C1R, WDR41, UBTD1, SORCS2, GBF1, TMEM54, FUOM, UGGT1, IQGAP3, MBD3, KIF17, DAB2, DPEP2, AP3D1, RAD54L, COLGALT1, RNF150, B4GALT5, LHX1, SYNJ1, UBE2T, TYMS, ADGRB3,
GAN, COL6A3, OR2A5, TREM2, FGF6, CATSPER1, POFUT1, SDF2, SHC3, TAF1, ASAP3, ORMDL2, HTATSF1, PGAM1, CYP3A5, CENPQ, AUH, NOA1, GMNN, LTO1, MED10, MRPS11, LOC730159, PROS1, ERC1

Decreased expression (300):
POU2F1, TNRC6A, RECQL, SMYD3, DGKD, IK, HTR6, SH3GL2, TGM4, NUDCD3, ZDHHC17, CNOT4, ENDOD1, CRBN, LRIF1, TMCC1, RNF138, ERBIN, CAPN7, ZNF667, B3GALT1, AGK, BRDT, NDFIP1, FAM43A,
RPS15A, PIK3C3, BBIP1, ZNF726, CHD2, CLSTN3, MRM1, GPBP1, PLPBP, GZF1, FAM135A, LRRCC1, LIN52, RGS7BP, PHF8, ETAA1, PYROXD1, CCDC3, SULT2A1, PAQR9, PELO, GPHN, LUC7L2, RARB, ECHS1,
ACAD8, ETFRF1, ZNF143, EEF2K, CTCF, TGIF2, ZC3H11A, RIMOC1, SV2B, STARD6, CLASP2, ANGPT4, LSAMP, PDCD4, GPR37, ZMYND11, KICS2, CDADC1, ABCB1, RGL1, RSAD1, PAN2, KLHL36, MTUS1, N4BP3,
NOL7, CSNK2A2, RPS14, IL22RA2, SIRT7, PNRC1, DNTT, SULT1E1, OLAH, ARAP2, EPM2AIP1, PRKCE, ITGAE, RBM6, MSH2, ZSCAN12, SNCA, LOC102723545, SOX8, ADD3, FAM76B, SUPT7L, VPS54, GNG3, GABARAPL2,
SREK1, RPS11, S100PBP, SCAI, MTPAP, RPL7, MGA, POLR3G, ZNF770, MARCHF2, RTF1, MBTD1, EIF2AK3, BCLAF3, LETMD1, RICTOR, ANGEL2, ODAM, ARL3, GABRG2, PAK5, ZNF282, FBXO31, TRAPPC9, RIC8A,
HIVEP2, PRKAR2B, SNX29, DGKA, DCP1B, UBE2Q1, PDLIM1, BRAP, HOXA1, TOP2B, PPP6R3, SLC11A2, TIGD5, TSNAX, SEPTIN3, ZMYM6, YLPM1, B3GNT2, ELMO3, HNRNPH3, LRRC39, ZFP64, GMEB1, CDAN1, TREH,
UBE2B, ERCC6, TRIP12, VPS4B, NLRP6, ZZZ3, TAF4, ZMYM5, GPCPD1, UBE2Q2, ITFG1, WNT2B, LRP2BP, TEX9, ADPRH, RBM11, KLHL28, IL17RB, GC, MRPS5, TAFA5, FSCN2, HARS2, IL33R, SORBS1,
ANKRA2, EML3, OPA1, TRAF6, KDM5B, TRNAU1AP, QRICH1, CHST9, FAM241A, DECR1, TMIE, DYRK1A, RPL4, FXR1, ZBTB20, ACAA2, RAB5A, HMX2, CLEC9A, HEG1, GK5, CHST1, ARID4B, KIAA0040, KANSL1,
ATP5F1A, RESP18, DNAJC7, KRR1, CHUK, H2BW2, PSEN2, ANKRD7, HEMGN, ANAPC11, CDC26, RSPO1, LRPPRC, PRKG1, ZNF609, CAB39L, DHX57, RBM45, PRRC2A, ZBTB49, PRR3, TEKTL1, SHPRH, CRPPA, RAB18,
DCSTAMP, KIFBP, RNF8, CHRNB2, CDC40, USP2, MFSD8, HABP2, TMEM177, SETD2, DIDO1, UBXN1, BCL2, DHX40, COL19A1, CCL28, RANBP3L, PGRMC2, GARRE1, PATL1, LIFR, RHOT1, CCDC157, DTD1, UFL1,
HMG20A, CNBP, KBTBD3, LYSMD2, CPSF6, GIMAP6, KANSL1L, FRY, SLC1A5, PCDHB3, SNX2, ZNF2, CCDC116, UBE2O, PPP1R37, DPPA2, NELL1, LIMD2, TRAF3IP2, SLC38A9, SLC7A13, LGI1, DACH2, ARHGAP12, DACT1,
SP4, ZCCHC7, SDHAF1, GPR33, RBP4, UBE2V2, SUB1, C6orf62, CXorf38, ITPR2, RAI2, TIPRL, ZNF644, NCAM2, GAPVD1, TIGD4, NAP1L5, VPS33B, CEP70, UTP25, CCDC169, NTNG2, ZFP82, SRSF4, UBE2W
